Monochloroacetic-Acid
Homo sapiens, Enrichr library LINCS L1000 Chem Pert Consensus Sigs

Set type: genes differentially expressed after treatment with a drug or compound
Resource: https://maayanlab.cloud/sigcom-lincs/#/Download

Up-regulated or higher (244):
SCGB2A1, ID3, TRIM22, TLR4, CCNF, PPP1CB, RPS4Y1, ADGRE2, WDR45, COL9A3, CCNI, ANG, FMOD, OPN3, LILRA2, NUDT9, CRYAB, RGS4, UBQLN2, GRAMD4, ADARB1, CX3CR1, KYNU, DRC9, AKR1B10,
COL3A1, TSPYL5, CHMP6, SAT1, ZHX2, ABCC4, WFDC2, HACD1, NREP, STOM, UNC13B, LSM5, RRS1, RBM3, KLRK1, TRIM29, PDGFRL, CYP26B1, LMNB1, MUC5B, VLDLR, LTF, OXA1L, IFITM2, NCOA2,
ABCA8, C1S, ATP8A1, HBD, MMP3, PNMA8A, TNFRSF1A, TLR1, NINJ2, ODC1, KRAS, HDDC2, ITGB1BP1, TAPBPL, CXCL14, SECTM1, CRABP1, ERCC1, FOSB, IL2RG, ALDH3A1, CSGALNACT1, RGS5, IFITM3, ZIC1,
TMEM230, SEC24D, MFGE8, FYB1, PRKDC, CD320, RDX, AUTS2, IGFBP6, NINL, HSPA8, SORBS2, DSTN, CHEK2, ZNF331, TENT5A, SUGCT, COL1A2, CYP1B1, SUMO3, DOK5, PER2, LAT2, MMP9, MAFB,
RCBTB2, FNBP1, TKT, ZNF423, RHOB, DCLK1, MAP4K4, PIP, SLPI, CDKN1B, DUSP2, ORM1, GLUL, UBL5, SH3BGRL, LEFTY1, DICER1, CD14, TMT1A, IPO7, KDM5D, NR4A1, RREB1, TMEM47, TNFSF13,
FCGBP, FCER1G, PCNA, LDHB, FBXL14, CSK, FGL2, C3, ST6GALNAC2, IFNGR1, BMP2, ADH5, LAMP5, SERPING1, HMGCS1, PIGB, IFITM1, MFAP5, UFC1, TOB2, DSP, RIN2, AKAP13, MBP, RASSF2,
SOSTDC1, IKZF1, ALDH2, ODAM, CHI3L2, ZFP36L2, LGR5, GCLM, FBXL5, HSPA6, DHDDS, PKP1, FGB, AFF1, AGTR1, FLRT3, POU2AF1, KRT16, GASK1B, ITGA6, TMEM131L, HBB, LAMC1, KLF13, MZB1,
COL6A3, AMD1, TPI1, GPER1, PLK2, IMPA2, MB, SLC25A3, FLI1, CACNA1A, PHYH, QRSL1, DAPK1, MUC5AC, VIM, CFB, FADS2, RRM2, S100P, PCCA, SELENBP1, ACTR3B, CEMIP, CHGB, CXCL5,
CEBPB, FGF13, FBXO2, PTP4A1, PPP3R1, EIF1AY, GABARAPL1, SCGB1D2, GMDS, CASP1, ANP32E, KCTD12, RCHY1, ACOT13, KLF4, ADAM28, HSPH1, UGT2B17, PGC, TYMS, TMEM14B, POSTN, SLC4A4, CYBB, CD79A,
KCNJ2, OSBPL1A, TUBB2A, DUSP1, DMD, PDE4D, CA12, CMPK1, RARRES1, DPYSL2, SPARC, HLA-DQA1, TCF7L1, LYRM4, FBXW7, GPR88, C2CD5, DYRK4, DMXL2

Down-regulated or lower (245):
AADAC ABAT ABCC3 ACAA1 ACOT7 ACP6 ACSF2 ADAM19 ADD3 ADGRF5 ADGRL4 ADIRF AK4 AKAP1 AKAP12 ALB ALDH1A3 ALOX5 AMIGO2 ANK2 ANPEP ANXA3 ANXA9 AOC1 ARHGAP29
ATG3 ATP10B ATP6AP1 AZGP1 BCAT1 BCL2L1 BTG1 C7 CADPS2 CALB1 CAMK2N1 CANT1 CAV2 CCDC86 CCL19 CCNB2 CD40 CD52 CD96 CDKN2C CEACAM1 CEACAM6 CFD CHODL CHRDL1
CLGN CLIC5 CMTM6 CNIH3 CNN3 COL14A1 COL4A3 COTL1 CRABP2 CST6 CXCL12 CXCL8 CYP4B1 CYP51A1 DCBLD2 DDX42 DEFB1 DHRS2 DHRS7 DIPK1A DNAJA3 DOCK9 ECM1 EGF EIF5
ELOVL5 EMP2 EPCAM EPN2 F2R FABP1 FAM13A FAM3C FBN2 FBP1 FGFR4 FRMD4B FSTL1 G0S2 GATA3 GNA11 GPD1L GPR171 GPX3 GRAMD1C HIP1R HOPX HOXA10 HOXB2 HOXB5
HOXB6 HOXB7 HOXD1 HPGD HPSE HSD11B1 HSD17B11 IFRD1 IL17RB INPP4B JADE2 KAZN KCNK1 KCNK3 KCTD3 KDM3A KLK10 KLK7 KRT18 KRT8 LGALS3BP LHFPL6 LIMA1 LPL LRP4
MAF MAGEA3 MAGEA6 MAL MALL MAPK13 MATN2 MDK MEIS2 MGLL MLPH MT1E MT1F MT1G MT1H MT1HL1 MT1M MT1X MT2A MXI1 MYH11 NDFIP1 NDRG1 NDRG4 NELL1
NMU NPTX2 NQO1 NRIP3 OSBPL10 OXTR P4HTM PDE2A PDGFRA PHLDA1 PIP5K1B PLAC8 PLAT PLIN2 PLK1 PLSCR3 PPARG PPP1R3C PRAME PRSS3 PTGER3 PTN PTX3 PVALB QPCT
RAB25 RAMP1 REXO5 RHCG RHOBTB3 RIPK2 RND3 RNF128 RRAGD SCEL SCML1 SDC3 SEC14L1 SEMA3A SEMA5A SERPINA5 SERPINB6 SERPINB9 SERPINE1 SEZ6L2 SGCE SGPL1 SIX1 SLC12A1 SLC1A1
SLCO1B3 SMPDL3A SORD SPOCK1 SPON1 SRPX STK39 SUPV3L1 SYT17 TACSTD2 TBC1D8 TBC1D9 TBP TCN1 TFF3 TGFA TGM2 TIAM1 TMEM255A TMEM51 TNC TNNT1 TNS3 TOM1L1 TOX3
TPSAB1 TPSB2 TRIB2 TRIB3 TRIM14 TSPAN12 TUFT1 UCHL1 UMOD UPK1A VAMP7 VAT1 VDAC1 WNT5A WWTR1 ZBTB20 ZDHHC14 ZMYND8 ZNF586 ZNF589
